Set: GSE225447 1 V 0 ANGIOTENSIN II MOUSE
Species: Mus musculus
Database: Enrichr library RummaGEO DrugPerturbations 2025
Study: GSE225447
Set type: genes differentially expressed after treatment with a drug or compound
Resource: https://rummageo.com/

Up-regulated or higher (198):
4833439L19Rik Abcd3 Acaa1a Acox1 Adgrl4 Adhfe1 Adtrp Ahcy Ak2 Ak4 Ak7 Aldh3b1 Anapc13 Atp23 Atp5if1 Atp5mk Atp6v1d Bnip3 C1qtnf7 Ccar1 Cd302 Cenpx Clcn2 Cltb Cntnap3
Col27a1 Cox7c Cpt1a Cpt2 Crat Creb3l3 Creg2 Cry1 Cry2 Csnk1g3 Csrp2 Cxcl12 Cyb5r3 Cys1 Dbt Dnajb6 Dnajb9 Dusp2 Dynll2 Eci2 Efhd2 Eif4ebp3 Ell2 Etfb Extl1
Fcgrt Fkbp5 Fkbp9 Fmnl1 Fmo2 G6pc1 Gadl1 Gga2 Ggnbp2 Gldc H2ac25 Hsdl2 Hspa8 Id1 Id2 Igfbp4 Ivd Kif26b Lin7a Lingo4 Lipa Llph Lonrf1 Lonrf3 Lrp3
Lypd1 Lypla1 Maco1 Map3k5 Gck Marchf10 Mcrip2 Mcur1 Mgp Mgst3 Miox Mknk1 Mob3c Mpp2 Mpp4 Mpv17l Mreg Mthfd1l Mtnr1b Mttp Naa60 Nampt Nap1l1 Ncoa4 Ncoa5
Ndufv2 Nfil3 Ngef Nkain1 Nop16 Nox4 Npm1 Nptn Nr1d2 Nrp1 Nudt19 Nxt2 Oplah Id3 Osbpl9 Osgin1 Paqr7 Pck1 Pdzk1 Per2 Pex11a Pitpnm2 Pln Plscr4 Pmm1
Pnrc1 Polr3gl Prcp Prex2 Prnp Ptgr2 Ptp4a3 Ptpn5 Pxmp4 Rab30 Rabl6 Rcn2 REN Rgs7bp Rhobtb1 Rnaseh2b Rorc Rps27a Rps27l Rras Rrh Rtkn Samd1 Selplg Serpini1
Sesn2 Slc12a6 Slc16a13 Slc16a9 Slc17a3 Slc18a1 Slc22a5 Slc25a13 Gda Slc25a20 Slc25a30 Slc25a34 Slc25a42 Slc27a2 Slc30a2 Slc43a3 Slc46a3 Slc51b Slc6a15 Slco3a1 Smarca2 Smim10l1 Smpdl3b Snw1 Sod1
Stmn1 Sumo1 Susd3 Sypl2 Tax1bp1 Tek Thbs4 Tmem150a Tmem252 Tnxb Trim7 Tsc22d3 Tspan4 Ttc36 Tut1 Vim Vps13a Wdr36 Wdr91 Wee1 Wipf1 Wnt5b Ypel2

Down-regulated or lower (142):
- Ppm1h (protein phosphatase 1H (PP2C domain containing))
- Lzts3 (leucine zipper, putative tumor suppressor family member 3)
- Bicc1 (BicC family RNA binding protein 1)
- Usp12 (ubiquitin specific peptidase 12)
- Aqp8 (aquaporin 8)
- Dip2a (disco interacting protein 2 homolog A)
- Pllp (plasma membrane proteolipid)
- Cdx4 (caudal type homeobox 4)
- Niban1 (niban apoptosis regulator 1)
- Efhd1 (EF hand domain containing 1)
- Riox2 (ribosomal oxygenase 2)
- Eogt (EGF domain specific O-linked N-acetylglucosamine transferase)
- Gpd2 (glycerol phosphate dehydrogenase 2, mitochondrial)
- Ajuba (ajuba LIM protein)
- Lrrc1 (leucine rich repeat containing 1)
- Tecpr1 (tectonin beta-propeller repeat containing 1)
- Ell3 (elongation factor RNA polymerase II-like 3)
- Uqcc5 (ubiquinol-cytochrome c reductase complex assembly factor 5)
- Eddm3b (epididymal protein 3B)
- Jpt2 (Jupiter microtubule associated homolog 2)
- Tlcd5 (TLC domain containing 5)
- Ngfr (nerve growth factor receptor (TNFR superfamily, member 16))
- Trim2 (tripartite motif-containing 2)
- Nol6 (nucleolar protein family 6 (RNA-associated))
- Il22ra1 (interleukin 22 receptor, alpha 1)
- Dcdc2a (doublecortin domain containing 2a)
- Tmem64 (transmembrane protein 64)
- Gdpd5 (glycerophosphodiester phosphodiesterase domain containing 5)
- Esrp2 (epithelial splicing regulatory protein 2)
- Tdrd7 (tudor domain containing 7)
- Pou6f1 (POU domain, class 6, transcription factor 1)
- Nxph3 (neurexophilin 3)
- Btc (betacellulin, epidermal growth factor family member)
- Slc38a3 (solute carrier family 38, member 3)
- Adgrg1 (adhesion G protein-coupled receptor G1)
- Kazn (kazrin, periplakin interacting protein)
- Arl2bp (ADP-ribosylation factor-like 2 binding protein)
- Cited2 (Cbp/p300-interacting transactivator, with Glu/Asp-rich carboxy-terminal domain, 2)
- KIAA0930
- Dnaaf8 (dynein axonemal assembly factor 8)
- Ptpn13 (protein tyrosine phosphatase, non-receptor type 13)
- Acmsd (amino carboxymuconate semialdehyde decarboxylase)
- Arvcf (armadillo repeat gene deleted in velocardiofacial syndrome)
- Hps1 (HPS1, biogenesis of lysosomal organelles complex 3 subunit 1)
- Dpy19l3 (dpy-19 like C-mannosyltransferase 3)
- Sestd1 (SEC14 and spectrin domains 1)
- Cdkl1 (cyclin dependent kinase like 1)
- Ptprk (protein tyrosine phosphatase receptor type K)
- Arhgef2 (Rho/Rac guanine nucleotide exchange factor 2)
- Grem1 (gremlin 1, DAN family BMP antagonist)
- Tfcp2 (transcription factor CP2)
- Actg1 (actin, gamma, cytoplasmic 1)
- Mab21l4 (mab-21-like 4)
- Hhatl (hedgehog acyltransferase-like)
- Gmpr (guanosine monophosphate reductase)
- Gjb2 (gap junction protein, beta 2)
- Fabp7 (fatty acid binding protein 7, brain)
- Clba1 (clathrin binding box of aftiphilin containing 1)
- Narf (nuclear prelamin A recognition factor)
- Cadps2 (Ca2+-dependent activator protein for secretion 2)
- Ppat (phosphoribosyl pyrophosphate amidotransferase)
- Lama1 (laminin, alpha 1)
- Rflnb (refilin B)
- Cnot6 (CCR4-NOT transcription complex, subunit 6)
- Comt (catechol-O-methyltransferase)
- Thra (thyroid hormone receptor alpha)
- Palld (palladin, cytoskeletal associated protein)
- Tmem129 (transmembrane protein 129)
- Klhdc8a (kelch domain containing 8A)
- Slc25a36 (solute carrier family 25, member 36)
- Tbxas1 (thromboxane A synthase 1, platelet)
- Itgb6 (integrin beta 6)
- Prom1 (prominin 1)
- Plppr4 (phospholipid phosphatase related 4)
- Tspan1 (tetraspanin 1)
- Cdc14b (CDC14 cell division cycle 14B)
- Gpr12 (G-protein coupled receptor 12)
- Abcc5 (ATP-binding cassette, sub-family C member 5)
- Rab11fip4 (RAB11 family interacting protein 4 (class II))
- Tnfaip2 (tumor necrosis factor, alpha-induced protein 2)
- Pkd2 (polycystin 2, transient receptor potential cation channel)
- Hnrnpd (heterogeneous nuclear ribonucleoprotein D)
- Msn (moesin)
- Aqp3 (aquaporin 3)
- Mvb12b (multivesicular body subunit 12B)
- Dag1 (dystroglycan 1)
- Cdh4 (cadherin 4)
- Glis2 (GLIS family zinc finger 2)
- Chdh (choline dehydrogenase)
- Avpr1a (arginine vasopressin receptor 1A)
- Cgnl1 (cingulin-like 1)
- Eps8l2 (EPS8-like 2)
- Prex1 (phosphatidylinositol-3,4,5-trisphosphate-dependent Rac exchange factor 1)
- Vstm5 (V-set and transmembrane domain containing 5)
- Depdc1b (DEP domain containing 1B)
- Tom1l2 (target of myb1-like 2 (chicken))
- Mmp15 (matrix metallopeptidase 15)
- Npas2 (neuronal PAS domain protein 2)
- Prss23 (serine protease 23)
- Pdzrn4 (PDZ domain containing RING finger 4)
- Rab27a (RAB27A, member RAS oncogene family)
- Nmnat3 (nicotinamide nucleotide adenylyltransferase 3)
- Ivns1abp (influenza virus NS1A binding protein)
- Chrna4 (cholinergic receptor, nicotinic, alpha polypeptide 4)
- Ccnd1 (cyclin D1)
- Fus (fused in sarcoma)
- Adap1 (ArfGAP with dual PH domains 1)
- Slc25a19 (solute carrier family 25 (mitochondrial thiamine pyrophosphate carrier), member 19)
- Col4a3 (collagen, type IV, alpha 3)
- Fhod3 (formin homology 2 domain containing 3)
- Farp1 (FERM, ARH/RhoGEF and pleckstrin domain protein 1)
- Stard4 (StAR related lipid transfer domain containing 4)
- Oaz1 (ornithine decarboxylase antizyme 1)
- Ethe1 (ethylmalonic encephalopathy 1)
- Ca5b (carbonic anhydrase 5B)
- Zfp185 (zinc finger protein 185)
- Shank2 (SH3 and multiple ankyrin repeat domains 2)
- Ddc (dopa decarboxylase)
- Tbc1d10a (TBC1 domain family, member 10a)
- Amt (aminomethyltransferase)
- Srsf2 (serine and arginine-rich splicing factor 2)
- Rnf145 (ring finger protein 145)
- Gprin3 (GPRIN family member 3)
- Kcnj10 (potassium inwardly-rectifying channel, subfamily J, member 10)
- G3bp1 (G3BP stress granule assembly factor 1)
- Herc3 (hect domain and RLD 3)
- Bltp1 (bridge-like lipid transfer protein family member 1)
- Col4a4 (collagen, type IV, alpha 4)
- Prps2 (phosphoribosyl pyrophosphate synthetase 2)
- Hmgb3 (high mobility group box 3)
- Clcn6 (chloride channel, voltage-sensitive 6)
- Pacsin2 (protein kinase C and casein kinase substrate in neurons 2)
- Igfn1 (immunoglobulin-like and fibronectin type III domain containing 1)
- Asb9 (ankyrin repeat and SOCS box-containing 9)
- Srl (sarcalumenin)
- Wdr6 (WD repeat domain 6)
- Tfrc (transferrin receptor)
- Nr1d1 (nuclear receptor subfamily 1, group D, member 1)
- Slc39a10 (solute carrier family 39 (zinc transporter), member 10)
- Dgkg (diacylglycerol kinase, gamma)
- Jade1 (jade family PHD finger 1)
- Pdgfb (platelet derived growth factor subunit B)
